Gene list: disulfiram homo sapiens gpl14550 gse42318 chdir
Species: Homo sapiens
Database: Enrichr library Drug Perturbations from GEO 2014
Study: GSE42318
Set type: genes differentially expressed after treatment with a drug or compound
Resource: http://www.ncbi.nlm.nih.gov/geo/

Up-regulated or higher (71):
ADH1C ADIRF AGT AK4 AKR1B1 AKR1B10 AKR1C1 AKR1C3 ALB ALDH1A1 APOH ATP5MC3 C1QBP CBS CEBPA CYB5R3 CYP2B6 DDC EBP ECI1 ETFB FBL GATM GC GCSH
GPI GPX2 GSTA2 GSTA5 GTF2I H3-3A H4C3 HP HSPD1 HSPE1 ID1 LDHB MCM3 MGST1 MIF MPC2 MZT2B PEBP1 PPIA PRDX1 PTGR1 PTMA RBP4 RPL23 RPL3
RPS10 RPS21 RPS26 RPS8 S100A10 SCARB1 SERPINA1 SLC25A3 SOD1 SPP1 TALDO1 TGFBI TMEM141 TRIM16L TST TUBA1B UGT1A6 UGT2B10 UGT2B4 UQCR10 XRCC6

Down-regulated or lower (20):
- ASNS (asparagine synthetase (glutamine-hydrolyzing))
- TNFRSF12A (TNF receptor superfamily member 12A)
- H2AC7 (H2A clustered histone 7)
- TUBB2A (tubulin beta 2A class IIa)
- GADD45B (growth arrest and DNA damage inducible beta)
- FTH1 (ferritin heavy chain 1)
- MT1B (metallothionein 1B)
- SQSTM1 (sequestosome 1)
- SPINK1 (serine peptidase inhibitor Kazal type 1)
- GDF15 (growth differentiation factor 15)
- H3-3B (H3.3 histone B)
- MT2A (metallothionein 2A)
- TRIB3 (tribbles pseudokinase 3)
- HSPA1A (heat shock protein family A (Hsp70) member 1A)
- APOA2 (apolipoprotein A2)
- MT1F (metallothionein 1F)
- RASD1 (ras related dexamethasone induced 1)
- EIF1 (eukaryotic translation initiation factor 1)
- MT1M (metallothionein 1M)
- MT1L (metallothionein 1L (pseudogene))
